Organism: Homo sapiens
Source: Harmonizome dataset Tahoe Therapeutics Tahoe 100M Perturbation Atlas
Set type: drug perturbation
Association: gene-drug perturbation associations by differential expression of gene following drug perturbation
Measurement: gene expression by RNA-seq

Increased expression (100):
- SAMD4A (sterile alpha motif domain containing 4A)
- ITGA2 (integrin subunit alpha 2)
- LAMC2 (laminin subunit gamma 2)
- MYO1E (myosin IE)
- ASPH (aspartate beta-hydroxylase)
- LAMB3 (laminin subunit beta 3)
- MACF1 (microtubule actin crosslinking factor 1)
- MT2A (metallothionein 2A)
- TMSB10 (thymosin beta 10)
- CEMIP (cell migration inducing hyaluronidase 1)
- KYNU (kynureninase)
- AKAP12 (A-kinase anchoring protein 12)
- BACE2 (beta-secretase 2)
- EFNA5 (ephrin A5)
- F3 (coagulation factor III, tissue factor)
- ARIH1 (ariadne RBR E3 ubiquitin protein ligase 1)
- RBM47 (RNA binding motif protein 47)
- NABP1 (nucleic acid binding protein 1)
- CRIM1 (cysteine rich transmembrane BMP regulator 1)
- MYH9 (myosin heavy chain 9)
- EXT1 (exostosin glycosyltransferase 1)
- EGFR (epidermal growth factor receptor)
- SLC6A14 (solute carrier family 6 member 14)
- PLEC (plectin)
- PPP1R15A (protein phosphatase 1 regulatory subunit 15A)
- STC1 (stanniocalcin 1)
- PPARD (peroxisome proliferator activated receptor delta)
- SMAD3 (SMAD family member 3)
- VIM (vimentin)
- CD55 (CD55 molecule (Cromer blood group))
- SEMA3C (semaphorin 3C)
- INTS6 (integrator complex subunit 6)
- PKM (pyruvate kinase M1/2)
- STK17A (serine/threonine kinase 17a)
- RPS8 (ribosomal protein S8)
- IGF1R (insulin like growth factor 1 receptor)
- LMO7 (LIM domain 7)
- ARB2A (ARB2 cotranscriptional regulator A)
- CD59 (CD59 molecule (CD59 blood group))
- DSPP (dentin sialophosphoprotein)
- PM20D1 (peptidase M20 domain containing 1)
- LIMCH1 (LIM and calponin homology domains 1)
- SACK1A (scaffolding CK1 anchoring protein A)
- SLC20A2 (solute carrier family 20 member 2)
- BAZ1A (bromodomain adjacent to zinc finger domain 1A)
- BAIAP2L1 (BAR/IMD domain containing adaptor protein 2 like 1)
- MCL1 (MCL1 apoptosis regulator, BCL2 family member)
- CLIP1 (CAP-Gly domain containing linker protein 1)
- BZW1 (basic leucine zipper and W2 domains 1)
- MAGI2 (membrane associated guanylate kinase, WW and PDZ domain containing 2)
- CREB5 (cAMP responsive element binding protein 5)
- DYNC1H1 (dynein cytoplasmic 1 heavy chain 1)
- PPP2R2C (protein phosphatase 2 regulatory subunit Bgamma)
- BMAL2 (basic helix-loop-helix ARNT like 2)
- AK1 (adenylate kinase 1)
- AKR1C2 (aldo-keto reductase family 1 member C2)
- DTNA (dystrobrevin alpha)
- CEACAM6 (CEA cell adhesion molecule 6)
- TPCN1 (two pore segment channel 1)
- RAB10 (RAB10, member RAS oncogene family)
- SPTBN1 (spectrin beta, non-erythrocytic 1)
- SSH2 (slingshot protein phosphatase 2)
- HNRNPA2B1 (heterogeneous nuclear ribonucleoprotein A2/B1)
- KCNH8 (potassium voltage-gated channel subfamily H member 8)
- CATSPERB (catsper channel auxiliary subunit beta)
- WNK1 (WNK lysine deficient protein kinase 1)
- MSN (moesin)
- PRELID2 (PRELI domain containing 2)
- GRAMD1B (GRAM domain containing 1B)
- ANGPTL4 (angiopoietin like 4)
- VEZT (vezatin, adherens junctions transmembrane protein)
- KLC1 (kinesin light chain 1)
- ANTXR2 (ANTXR cell adhesion molecule 2)
- SMYD3 (SET and MYND domain containing 3)
- MTAP (methylthioadenosine phosphorylase)
- ABL2 (ABL proto-oncogene 2, non-receptor tyrosine kinase)
- SLC26A2 (solute carrier family 26 member 2)
- HNRNPU (heterogeneous nuclear ribonucleoprotein U)
- TTC9 (tetratricopeptide repeat domain 9)
- ERGIC1 (endoplasmic reticulum-golgi intermediate compartment 1)
- CYP3A5 (cytochrome P450 family 3 subfamily A member 5)
- COL6A1 (collagen type VI alpha 1 chain)
- TJP1 (tight junction protein 1)
- TUFT1 (tuftelin 1)
- STAT3 (signal transducer and activator of transcription 3)
- MAP4K4 (mitogen-activated protein kinase kinase kinase kinase 4)
- CALM2 (calmodulin 2)
- BIRC3 (baculoviral IAP repeat containing 3)
- IGF2R (insulin like growth factor 2 receptor)
- SGMS2 (sphingomyelin synthase 2)
- RPLP1 (ribosomal protein lateral stalk subunit P1)
- RUNX1 (RUNX family transcription factor 1)
- HDAC9 (histone deacetylase 9)
- SRSF4 (serine and arginine rich splicing factor 4)
- ZFP36L1 (ZFP36 like 1 zinc finger CCCH-type)
- KRT17 (keratin 17)
- CALU (calumenin)
- RNF169 (ring finger protein 169)
- NT5E (5'-nucleotidase ecto)
- NIBAN2 (niban apoptosis regulator 2)

Decreased expression (100):
NDRG1, GPCPD1, IGFBP3, ERO1A, MMAB, SLC7A2, HSP90B1, ATOSA, NCOA3, HSP90AA1, IFIH1, GAPDH, PPP2R2A, MTUS1, ARID4B, FAM107B, ZNF207, HMGCS1, ANXA1, USP34, FDPS, DSCAM, KDM3A, SMCHD1, MKLN1,
SLMAP, GRB10, SCD, BTG1, CPNE8, H3-3B, P4HA1, KMT2E, ATXN2, IGF2, NALF1, SREBF2, RPS6, ERRFI1, SMG7, ESYT2, TRA2A, IFIT2, DST, PABPC1, EIF1, TXNRD1, CTNNB1, COPA, SNX9,
FTH1, PDE3A, MARCHF6, S100A8, ITGA5, NIPBL, TAX1BP1, TEAD1, TNPO1, CANX, PIK3C2A, EPS8, ACSL3, RPL23, OSBPL10, SND1, FMN1, ZMYND8, SPAG9, RAD23B, RBPJ, DOCK4, DSG2, CYP51A1, GCLC,
GARS1, MCTP2, DENND1A, KLF5, LRBA, WAC, TAOK3, FOXO3, CYRIB, BBX, MIS18BP1, ABLIM1, TCF12, PARD3, EVI5, PTBP3, LMTK2, SF3B2, PIAS1, RPS25, RORA, NCKAP1, TOP1, GPATCH8, PDIA3

Gene list: Darinaparsin_NCI-H2122
Darinaparsin perturbation in NCI-H2122 cell line (Tahoe Therapeutics)
